Gene set: Astrocyte Gene Module From Cerebral Cortex PMID18849986
Species: Homo sapiens
Database: Enrichr library HDSigDB Human 2021
Study: PMID:18849986
Set type: gene signatures collected for Huntington's disease research
Resource: https://www.hdinhd.org/

Genes (736):
AAK1, ABCA1, ABCA5, ABCF2, ABCF2-H2BK1, ABCG2, ABHD2, ABLIM1, ACADS, ACAT2, ACKR3, ACOT7, ACOX1, ACSBG1, ACSS3, ACTL6B, ACTN2, ACTR10, ACTR1A, ADAM23, ADARB1, ADCY2, ADD3, ADGRA3, ADGRG1,
ADI1, AFF1, AGPAT5, AGT, AHCYL1, AHCYL2, AHNAK, AK4, AK4P3, AKAP7, AKR1B1, AKR1C1, AKR1C2, AKR1C3, AKR1C4, ALAS1, ALDH1A1, ALDH1L1, ALDH2, ALDH4A1, ALDH6A1, ALDH7A1, ALDH9A1, ALDOC, AMACR,
AMPH, AMZ2, ANP32E, AP2S1, AP3M2, APBB1, APC, APH1A, APOE, APOO, APPL2, AQP1, AQP4, ARB2A, ARHGEF12, ARHGEF40, ARHGEF6, ARID5B, ARPC1A, ARPC2, ARPC5L, ASAP1, ASCL1, ASNS, ASPH,
ASRGL1, ATOX1, ATP1A2, ATP1B2, ATP5F1B, ATP5MC1, ATP6V0B, ATP6V0D1, ATP6V0E1, ATRX, ATXN7, AXL, B3GNT2, BAALC, BAG1, BBOX1, BCAR3, BCAT2, BCL2, BECN1, BLVRA, BMERB1, BMP7, BMPR1A, BTG1,
BUD31, CACNG2, CACYBP, CADM1, CAMSAP2, CAPN2, CARMIL1, CAT, CBS, CCK, CCKBR, CCNI, CD302, CD59, CD81, CD99, CDC14B, CDC14C, CDC37L1, CDC42EP4, CDH12, CDH2, CDKN2D, CFAP20, CHD1,
CHD9, CHPT1, CHRDL1, CHST2, CHSY1, CIAPIN1, CISD1, CLDN10, CLEC3B, CLTA, CLU, CNN3, CNOT4, CNPY2, COG8, COMT, COPB1, COPS3, COPS4, COPS7A, CPE, CPNE3, CRELD1, CRH, CRHBP,
CRIM1, CRYL1, CRYM, CSNK1A1, CSPG5, CST3, CTBS, CTNND1, CTSB, CTSH, CUL2, CX3CL1, CXCR4, CYP2J2, CYTH2, DAG1, DARS1, DBI, DCTN3, DCTPP1, DDAH1, DDAH2, DDIT4, DDX46, DECR1,
DEF8, DERA, DESI2, DGLUCY, DGUOK, DHPS, DIABLO, DIO2, DLG3, DLGAP1, DOCK4, DOP1B, DSTN, DTNA, EBP, ECI2, ECM1, EDNRB, EFCAB14, EFEMP1, EFHC2, EGFR, EIF3K, EIF6, ELAVL1,
ELOVL2, ELP5, EMC1, EMC3, EMC9, EMX2, ENO2, ENSA, EPAS1, EPHX1, EPS8, ERCC3, ERLIN2, ERP29, ETNPPL, EXOSC7, EXTL1, EZR, F3, FABP3, FADS1, FAH, FAM107A, FAM120A, FAM131A,
FARSA, FAS, FAT1, FBLN1, FBXL7, FBXO9, FEM1C, FERMT2, FGF2, FGFR3, FHL2, FKBP1B, FOXF1, FOXO1, FRY, FSTL1, FTH1, FTL, FXYD1, FYN, GABBR2, GABRB1, GABRD, GAD1, GAD2,
GATC, GATM, GFAP, GGCX, GJA1, GLUD1, GLUD2, GLUL, GMNN, GNA12, GNAI3, GNAS, GNAZ, GNG12, GNG3, GNG5, GNG5B, GOLIM4, GORASP2, GOT1, GPC5, GPD1L, GPM6B, GPR137B, GPRASP1,
GPX4, GRAMD2B, GTF2F1, GTF3A, HADHB, HBP1, HCFC1R1, HEBP2, HEPH, HES1, HEXB, HIF1A, HINT1, HIVEP2, HMOX2, HPRT1, HSD17B6, HSDL2, HSPA8, HSPB8, HTRA1, HTRA2, ID1, ID4, IDH1,
IDH2, IDH3A, IDH3B, IDH3G, IFNGR1, IGFBP5, IGFBP7, IL17RB, IL33, IL6ST, IMMT, IMP3, INPP5J, IPO7, IQCK, ITGA6, ITGAV, ITGB5, ITM2C, ITPKB, ITPR2, ITSN1, JPT1, JTB, KANK1,
KARS1, KAT2B, KCNF1, KCNJ16, KCNN3, KCNS3, KHK, KIFAP3, KLHDC10, KPNA3, LAMB2, LAMC1, LANCL2, LAPTM4A, LEPROT, LGR4, LHX2, LIMS1, LIN7C, LPIN1, LPP, LRIG1, LRP10, LRP4, LRRC47,
LSM4, LY75, LY75-CD302, LYRM4, MACF1, MAGED1, MAGED2, MAGI2, MAOA, MAP2K5, MAP3K13, MAP3K5, MAP3K9, MAPRE1, MAX, MCAT, MCOLN1, MDH2, ME3, MED13, MED8, MEIS2, MERTK, MFAP3L, MFSD2B,
MICAL2, MID1, MIOS, MLC1, MMUT, MOAP1, MOB1A, MOXD1, MPP1, MRPS12, MRPS33, MRPS34, MRPS7, MSN, MSX1, MT3, MTM1, MTMR1, MTO1, MTX2, MXI1, MYBPC1, MYO10, MYO5A, NANS,
NAV2, NCAN, NDP, NDRG2, NDUFAF4, NDUFB2, NDUFS2, NDUFS8, NEBL, NELL1, NETO2, NEU1, NFE2L2, NFIB, NGLY1, NIF3L1, NIPBL, NME1, NMNAT2, NOP16, NOTCH2, NPAS3, NQO1, NR2E1, NREP,
NSF, NSL1, NT5E, NTRK2, NXT2, OPCML, OPTN, OSBPL11, OTUB1, PAICS, PAK5, PALLD, PAPOLG, PARP2, PAX6, PBXIP1, PCF11, PCSK1, PCYOX1L, PDCD6, PDE4DIP, PDF, PDGFC, PDLIM5, PGK1,
PGM1, PHF2, PHGDH, PIAS2, PIK3C2A, PIK3IP1, PIN1, PINK1, PIPOX, PITPNA, PITPNC1, PLAAT1, PLEKHF2, PLOD2, PLPP3, PLSCR4, PLTP, PLXDC1, PMM1, PMP2, POLA1, POLDIP3, POLR3K, PON2, POU2F1,
PPFIA2, PPP1R3C, PPP1R7, PPP2R5A, PPP2R5D, PRCP, PRDM10, PRDX1, PRDX6, PRKCA, PRKCB, PRKD3, PRODH, PRPF40A, PRPSAP1, PSAT1, PSMA1, PSMA5, PSMA7, PSMB5, PSMB7, PSMC3, PSMD7, PTCH1, PTGDS,
PTN, PTP4A1, PTPN13, PTPN3, PTPRG, PTPRN, PTPRZ1, PTTG1IP, PUM1, PYGM, RAB2A, RAB31, RABIF, RAD1, RALB, RAP1GDS1, RBM15, RBP1, RBPMS, REEP1, RER1, RETREG2, RGCC, RGS20, RGS4,
RHOBTB3, RHOQ, RHOT2, RIDA, RIMS2, RIN2, RIT1, RIT2, RNF139, RNF41, RNF8, RNFT2, RNPS1, RO60, RPA3, RPL5, RPS27L, RSBN1, RTN4, RYBP, RYR1, RYR3, S100A13, S1PR1, SALL2,
SAMM50, SARS1, SASH1, SAT1, SCARA3, SCG5, SCRG1, SDC2, SDC4, SEC14L1, SEC61A2, SELENBP1, SEPTIN11, SEPTIN2, SEPTIN8, SERP1, SERPINE2, SERPINF1, SETBP1, SETDB1, SGPL1, SH3GLB1, SIRT1, SKAP2, SLC14A1,
SLC15A2, SLC1A2, SLC1A3, SLC1A4, SLC25A11, SLC25A20, SLC25A4, SLC29A1, SLC30A3, SLC35B1, SLC35D1, SLC46A3, SLC4A4, SLC6A1, SLC75A1, SLC7A10, SLC7A11, SLC9A1, SLCO1C1, SMARCA4, SMCHD1, SMOX, SMURF2, SMYD2, SMYD3,
SNAP91, SNN, SNTA1, SNU13, SNX5, SON, SORBS1, SOX9, SPACDR, SPARCL1, SPON1, SPRING1, SRD5A1, SRI, SRPX, SRSF9, SST, ST8SIA3, STK25, STMN1, STOM, SUCLG2, SUCO, SULT4A1, SWAP70,
TAB2, TACC1, TACC2, TAF4, TASOR, TCEA1, TCF7L2, TFPT, TGDS, TGFBR3, TGIF1, TIMP3, TLR4, TMBIM6, TMEM100, TMEM151B, TMEM176B, TMEM35A, TMEM47, TMEM94, TMOD1, TMT1A, TMX1, TNC, TNFSF12,
TNFSF12-TNFSF13, TNFSF13, TNIK, TNS3, TOB1, TOB2, TOR1A, TOX4, TP53BP2, TPCN1, TPD52L1, TPGS2, TPP1, TRAM1, TRAPPC2L, TRIB1, TRIL, TRIP6, TRO, TRPM3, TRPS1, TSPAN3, TSPAN6, TSR2, TST,
TSTD2, TTYH1, TUBB2B, TUBG2, TUBGCP4, TUG1, TUSC2, TXNL4B, UBAP1, UBL4A, UBR2, UBR5, UCHL1, UFD1, UGP2, UNG, UQCRC1, UQCRQ, USP3, VAMP1, VAMP4, VASP, VDAC3, VIM, VPS16,
VRK3, VTI1B, WAPL, WASF3, WDR37, WDR74, WFS1, WIF1, WLS, WWOX, WWTR1, YARS1, YES1, YWHAZ, ZBTB20, ZDHHC3, ZDHHC4, ZFAND5, ZFHX4, ZFP36L1, ZFP36L2, ZHX2, ZHX3, ZIC1, ZMAT4,
ZMYND11, ZNF106, ZNF107, ZNF189, ZNF208, ZNF22, ZNF423, ZNF516, ZNF729, ZNF91, ZNF99
